Organism: Homo sapiens
Source: Enrichr library HDSigDB Human 2021
Set type: gene signatures collected for Huntington's disease research
Resource: https://www.hdinhd.org/

Genes (276):
ABCA1, ABCA8, ABI3BP, ACVR1C, ADAMTS6, ADCY5, ADGRL2, ADORA2A, ADRA2B, ADRA2C, ANKRD45, ANLN, ANO3, AP1S1, ARG2, ARHGAP10, ARHGAP33, ARID5B, ARL5A, ARPP19, ATAD2B, B2M, CA10, CA12, CACNG4,
CAMK1G, CAMK2N1, CAMK4, CAMKK1, CAMKK2, CAPRIN2, CCKBR, CCM2, CD4, CEP192, CHAT, CHRM3, CHRM4, CHRNA4, CHUK, CKS2, CLSTN2, CNR1, CNTN6, CNTNAP3, CNTNAP3B, CNTNAP3C, COCH, CPNE4, CPNE7,
CPNE9, CRIP2, CRYM, CSMD3, CSPP1, CTXN1, CYP2R1, DDIT4L, DDN, DHCR24, DHRS3, DIO2, DIRAS2, DLGAP3, DPY19L3, DRC11, DRD1, DUSP1, DUSP14, ECE2, ECEL1, EFHD2, EFNA3, EGR1, EGR2,
EGR3, ELAPOR1, ENPP6, ETFBKMT, EYA1, FBXL16, FCHO1, GABRD, GFRA2, GGH, GP1BB, GPR139, GPR149, GPR26, GPR52, GPR6, GPR83, GPX6, GREB1L, GRM1, GRM4, GSG1L, GUF1, GULP1, H2AC4,
H2AC8, HBEGF, HMGCS1, HOMER1, HRAS, HRH3, HS3ST2, HTR1D, HTR2C, HTR4, IFIT1, IFIT1B, IFIT3, IFITM1, IFITM2, IFITM3, IGFBP4, IGFBP5, IGSF21, IL33, INF2, INHBA, INPP5J, INSIG1, IQGAP2,
IRGM, ITGA5, ITGA9, ITPKA, ITPR1, JCAD, KCNH3, KCNH4, KCNIP2, KCNJ4, KCNK2, KCNK9, KLK6, KRT9, LGALS3BP, LMO2, LRRC10B, LRRK2, LRRN3, LY96, LYNX1, LYNX1-SLURP2, LYPD6B, MAPDA, MAS1,
MIR369, MIR376A1, MIR410, MIR543, MIR568, MSMO1, MYBL1, MYL4, MYO3B, NETO2, NFYA, NOS1, NPAS2, NPAS4, NPR2, NPTX2, NPY, NREP, NSUN7, OASL2P, OPRD1, OPRK1, OR12D1, OR12D2, PCDH20,
PCDHB4, PDE10A, PDE4D, PDP1, PDYN, PEG10, PENK, PHEX, PITPNM2, PITPNM3, PLK5, PLXDC1, PMEPA1, PMM2, POLR2A, PPP1R16B, PPP1R1A, PPP1R1B, PPP4R4, PRADC1, PRIMA1, PSD, RAB2B, RAMP3, RASD2,
RASGRF2, RASGRP2, RASL10A, RASL11B, RBBP8, RBM11, RBP4, RGS11, RGS14, RGS4, RGS9, RHOBTB2, RIN1, RNF112, RNF213, RNPEP, RTP4, RYR1, SCN4B, SEC14L1, SEMA7A, SEPTIN5, SERPINB1, SFMBT2, SHANK3,
SLC39A2, SLC5A7, SLC8A2, SLC9A5, SMC2, SOX11, SSX1, SSX2, SSX2B, SSX3, SSX4, SSX4B, SSX5, SSX6P, SSX7, SSX8P, SSX9P, STAT1, STC1, SYNDIG1L, SYT2, TACR1, TAF4B, TBC1D8, TCERG1,
TET2, TH, THAP2, THEM6, TMC3, TMEM121B, TMOD1, TRA2A, TRDN, TRPC3, TRPC6, TSEN15, TSPAN2, VAT1L, VIM, ZBTB20, ZDHHC22, ZMAT4, ZNF107, ZNF208, ZNF493, ZNF600, ZNF729, ZNF780A, ZNF91,
ZNF99

Set: Expression In Striatum Of R6/2 HD Mice GSE62210
Study: GSE62210
